# Increased/decreased drug resistance in SUM149PT, JQ1 800 nM

Organism: Homo sapiens
Source: BioGRID ORCS
Library: Liu Human CRISPR Knockout Library (CRISPRn H1 H2, H1/H2) (CRISPRn, knockout, Cas9)
Format: Pool, positive and negative selection
Genes scored: 18460
Analysis: MaGeCK
Hit criterion: Score.1 (Log10 (p-value)) <= -3.0 OR Score.1 (Log10 (p-value)) >= 3.0
Study: Shu S (2020), PMID 32416067

Genes with a negative score are depleted upon KO and represent genes whose loss increases sensitivity to JQ1.|Genes with a positive score are enriched upon KO and represent genes whose loss decreases sensitivity to JQ1.

Hits (214):
FBXL5 LAMTOR2 ARID1A USP14 NPRL2 NF2 KEAP1 CUL3 SPOP MIDEAS RRAGC LAMTOR4 XRN1 IRF2BP2 OTUD5 WAPL RRAGA KIRREL1 CDC23 ELOA IPO11 GARNL3 TBC1D7 PRPF19 PRKG2
ARNT HES1 KDM1A SHOC2 GPR156 TRIP12 FBXO42 ZNF697 EXOSC2 PRPF39 CCER2 OR10C1 LAMTOR3 SLC67A1 SMARCC1 LYPLA2 TSC1 ZC3H11A GCN1 SZT2 DCAKD SPACA4 SUV39H1 SHPRH HNRNPD
CDC5L DEPDC5 KCNJ3 CDKN1A CDT1 PAPSS1 GPN3 F13B SART3 CFHR5 GJA9 ARAF TNFRSF21 ARIH2 TOM1L2 SBDS VCP METTL16 H2BC11 TMX1 CFP TNPO3 NAA50 PCGF1 JUNB
IPO9 IARS2 IL23A SGCZ ELK4 RNGTT OSBPL9 PDCD10 GRHL2 DDX39B TAOK1 TFB1M BIVM MTF2 FXN SLC6A8 PLK4 TFDP2 DDAH2 PIKFYVE RPL23 PARD3 TFPI SLC35A2 USP20
HTR1E INSYN2A POGLUT2 EZH2 HAS1 GALNT13 HHATL EXOG MBP FIBP KRTAP11-1 OR6M1 PPM1G YPEL5 TIPARP SKP2 CNOT1 NELFB DDX17 EPAS1 PGLYRP3 KCTD9 DUSP6 INTS6 CSNK2B
QARS1 ZBTB46 SLC5A4 DCTN5 WDR75 OR6K6 KRTAP1-4 HIRIP3 PRKDC DAB2 FGG ZNF665 VMA21 VKORC1 LPXN ZNF768 PRKAB2 PSMD7 SBF1 CXCR3 ZNF354A NARS2 ZBTB8A LAMC3 KLF13
OR2W5 BIRC2 RGCC COX6C ZRANB1 RNF157 BLVRB ZZZ3 PLA2G6 WDR20 FECH BCR NSF CREBBP MBTD1 IMMT CDK4 IGSF9 GNE KLHDC10 KDM2A MIGA2 FBXO5 HBM CELSR1
NR2F1 POT1 BRD2 FAM135A TNFSF8 TMEM86A GATA6 OR8K3 PSMA5 ZMYND8 OR1D5 ATAD2B SLC2A10 HGS ICAM1 BST2 HAUS6 ORC3 GABPB1 CDH3 DMAC2L NADK2 OR9Q2 FAM110A NUP62
PIBF1 LZIC YARS2 SLC22A31 SLC35A1 CPNE7 EP300 BCL2L13 RXRA XPO1 CCDC81 ATP6V1B2 RNPEPL1 TRADD

Cells: SUM149PT (Breast Cancer Cell Line)
Setup: Drug Exposure, 5 Passages, JQ1 800 nM
Phenotype: response to chemicals
